# OXTR knockdown 96h MCF7

Organism: Homo sapiens
Source: Enrichr library L1000 Kinase and GPCR Perturbations
Set type: genes differentially expressed after knockdown, knockout, mutation or overexpression of the named gene
Resource: https://clue.io/

Up-regulated or higher (300):
ABCA11P, ABHD2, ACE, ACO2, ACTG1, ACTL7B, ACVRL1, ADAM18, ADAM3A, ADGRV1, ADRA1A, ADTRP, AKAP8, APC2, APOBEC3F, AR, ARHGAP6, ARMCX4, ARMH3, ARR3, ASMT, ASMTL-AS1, ATF7, ATN1, ATP6V0A1,
ATPAF2, ATXN7L1, AVPR1A, AZGP1P1, B3GALT5, BCL2L10, BRMS1, BRS3, BTBD7, C22orf31, CACNA1F, CAT, CCDC106, CCDC70, CCDC85C, CCT8L2, CDK3, CDX4, CEP135, CERNA1, CHAT, CHRNB3, CHRNB4, CHRND, CIITA,
CLN5, CMA1, CNOT4, CNPY4, CNTN5, CPT1A, CREBBP, CRISP1, CUL2, CYLC1, CYLC2, CYP19A1, CYP2A7P1, DACH1, DBT, DEFB126, DICER1, DLGAP1, DOCK9, DPF3, DYRK1B, EDDM3A, EDDM3B, EFR3B, ELAC1,
ELL, ENOX2, ENTREP2, EPN1, ESPN, ESR2, ETV3, EYA3, FAM215A, FAM3A, FCGR1A, FLT3LG, FN3K, FNDC3A, FRK, FRMD4A, FSCN2, FTH1, FTL, FTO, FUT5, GALK2, GDNF, GEMIN7, GFOD3P,
GHSR, GNPDA1, GOLGA6A, GPR50, GPT, GREB1L, GRIN2C, GRK4, GSG1, GSTCD, GTPBP1, GTPBP10, HEXA-AS1, HLA-DOA, HMGB1, HOXA3, HRH2, HTR7, HTR7P1, IFNA6, IFT88, IGHA1, IL23A, INSL6, INTS6,
IPO8, IRAK4, IRGC, IZUMO4, JMJD7, KCNC3, KCNQ4, KIAA1654, KIF17, KLF17P1, KLHL4, KLK15, KRT19P2, LAMA2, LILRA3, LINC00115, LINC00588, LLPH, LOC284244, LOC440792, LPAL2, LPCAT3, LRRC37BP1, LY6G6E, MAGEA8,
MAGEB3, MAGEB4, MAN1A2, MAP3K2, MATN4, MBL1P, MCPH1, MED25, MEF2D, MFAP1, MGAT3, MKRN3, MTMR1, MTMR3, MYCT1, MYL4, NAA11, NAV3, NBR2, NDST4, NEK4, NELFA, NEURL1, NEUROD4, NHLH2,
NLGN1, NOL12, NOVA2, NPY6RP, NTN3, NUP214, NXF2, OPA3, OR3A2, OR7C1, OR7E24, PABPC1, PARD6B, PCDHA2, PCDHA5, PCDHB11, PCDHB12, PCDHB6, PCDHGA11, PDCD1, PDGFB, PDX1, PGK2, PHAF1, PICK1,
PIN1P1, PIP5K1C, PKNOX1, PLCB2, PLCH2, POLR2A, POU2F2, PPIEL, PPM1B, PPP2R1B, PPP4R2, PQBP1, PRDM5, PRPS1L1, PSEN2, PTGIR, PTPN1, RAB30, RAB40A, RAB40AL, RAB9BP1, RAD21L1, RARS2, RBMXL2, RELA,
RIMS2, RNF167, RPL13A, RPL23AP53, RPL24, RPL3, RPS28, RUNX1, SCNN1D, SCTR, SEMA3D, SIGLEC6, SIRT6, SIX5, SLC13A2, SLC25A16, SLC25A21, SLC25A4, SLC26A1, SLC4A5, SMPD3, SOHLH2, SOX30, SPATA1, SPI1,
SPTBN2, SSTR5, SYMPK, SYNGR4, TBC1D22A, TBX1, TBX2, TEX14, TEX28, TFE3, THRA, TIGD6, TMCO1, TMF1, TNFRSF11A, TNP1, TNP2, TNR, TNXB, TPT1, TRBV10-2, TRDMT1, TRIO, TRMT1L, TRPC5,
TSPAN9, TTC22, TUBA1B, UBE3A, UBOX5, UBXN1, VPS50, VRK3, VWA7, WIZ, YTHDF2, ZBTB33, ZC2HC1C, ZFP37, ZFTRAF1, ZNF154, ZNF157, ZNF205, ZNF225, ZNF235, ZNF426, ZNF468, ZNF518A, ZNF576, ZNF787

Down-regulated or lower (300):
A4GNT, ADARB1, ADCYAP1, ADGRG3, AFF2, AGAP2, AK2, ALX3, ANP32CP, APOL5, ASH1L, ATAD5, ATG9A, ATXN8OS, B3GAT1, BAIAP2L2, BEGAIN, BMP8B, BMS1, BRF1, CABP5, CACNG5, CADPS, CAST, CBL,
CCDC71, CCZ1, CDC14A, CDKL5, CDON, CENPO, CEP295, CEP41, CEP85, CGGBP1, CHRM2, CHRM5, CMKLR1, CNGB1, COL8A1, CORT, CPN1, CPNE6, CRHR1, CRYBB1, CRYBG2, CRYGB, CYP2U1, DENND2D, DENND6B,
DGCR11, DGKE, DHRS7B, DHX35, DIAPH3, DLX4, DLX6, DNAH2, DOCK5, DRICH1, DUSP12, DYM, E2F2, EDA, EEF1B2, EFCC1, EPM2A, EPO, EXOC6B, FAM153A, FAM224A, FANCC, FBXO22, FGF22, FGF23,
FOXD2, FRMD8, FSHR, G6PC2, GABARAPL3, GAD2, GAS8-AS1, GFM1, GIT2, GJA9, GNAT1, GPR107, GPR12, GPR135, GPR157, GRID2, GRIK3, GRIK4, GRM7, GSN-AS1, GUCA1B, H2BC13, H2BC3, H3-4, H4C13,
H4C6, HABP4, HBB, HECW1, HOXA4, HOXB8, HPS6, HR44, HRH3, HRH4, HS3ST3B1, HTR1D, HTR6, IARS2, IKZF1, IL21, IL25, INHBC, INS, JAK3, JPH3, KANK1, KIAA0319, KIAA0509, KIFBP,
KIFC3, KIR2DL4, KIR2DS3, KIRREL1, KRT35, KRT83, KRT85, KRT9, KRTAP1-3, KRTAP5-9, L3MBTL1, LDB3, LINC00339, LINC00652, LOC100131825, LOC100287483, LOC100505870, LOC57399, LRAT, LTK, LYZL6, MAML3, MAP7D3, MATN3, MC5R,
MCM3AP, MDC1, METTL25B, MKRN2, MNX1, MOGAT2, MPL, MS4A2, MTOR, MUTYH, MYO3A, MYOZ3, N4BP2L2-IT2, NAA50, NAALADL1, NCR1, NME8, NOS1, NPAP1, NPVF, NR6A1, NRDE2, NRL, NSUN7, NTN1,
NUDT7, NYX, OCM2, OPN1SW, OR10H2, OR10H3, OR10J1, OR12D3, OR1A1, OR1D2, OR1G1, OR2C1, OR2F1, OR2S2, OR6A2, OR7A5, OR7C2, PACC1, PAX4, PBOV1, PCDHGB5, PCNX1, PDE6H, PDZD7, PFKFB4,
PGK1, PHC3, PHF2, PHF24, PIK3R5, PLA2R1, POFUT2, POLG, POU3F1, PPIA, PPP1R3A, PRDM9, PREX2, PRKAA2, PRY, PSG11, PTPRJ, PURG, PWP2, PYHIN1, RADX, RASSF1, RAVER2, RBMY2FP, REG1CP,
RGR, ROBO3, RPL11, RPL4, RPS3A, RPS6, RRH, RRP1B, SCUBE3, SERPINB10, SGCD, SIGLEC8, SIRPB1, SLC13A3, SLC1A7, SLC22A13, SLC24A2, SLC2A4, SLC34A1, SLC35C1, SLC5A2, SLC5A4, SNTB1, SP3P, SSTR3,
SSX7, SYN3, TAAR5, TACR1, TAF1, TAS2R16, TAS2R4, TAS2R8, TBC1D29P, TBL1Y, TCP10L3, TFAP4, TLL2, TMC7, TMED1, TMEM11, TMEM39B, TMPRSS5, TOP3A, TRAF2, TRIB3, TRMT9B, TRNAU1AP, TRPV5, TSPAN2,
TSPY1, TUB, UBE2C, UGP2, UNC93A, URB1, USP22, USP49, WDR62, WNT10B, XCR1, XKR8, YIPF4, YWHAH-AS1, ZKSCAN3, ZMYM6, ZNF197, ZNF3, ZNF335, ZNF362, ZNF41, ZNF471, ZNF484, ZNF550, ZSWIM1
